Organism: Homo sapiens
Source: Enrichr library Sciplex Drug Perturbation Signatures 2025
Set type: genes differentially expressed after treatment with a drug or compound
Resource: https://jaspar.elixir.no/

Up-regulated or higher (499):
AAGAB, AAK1, ABCC1, ABHD2, ABTB3, ACBD6, ACTN4, ADCY9, AGR2, AHNAK2, AIG1, AK1, AKAP13, AKR1B1, AKR1B10, AKR1C1, AKR1C2, AKR1C3, ALCAM, ALDH1A1, ALDH3A1, ALDH3B1, AMBRA1, ANKLE2, ANXA4,
AOPEP, AP1G1, AP2A2, APIP, APLP2, AREG, ARFGEF2, ARFGEF3, ARL15, ARL4C, ARTN, ASAP1, ASCC3, ASH2L, ASPH, ASTN2, ATAD1, ATG16L1, ATG7, ATP1A4, ATP2A2, ATP2B1, ATP5F1B, ATP6AP2, ATP9A,
ATXN10, ATXN7L1, BABAM2, BAZ1A, BBX, BCAS1, BCL2L1, BCL6, BDNF, BMPR2, BPNT2, BRD10, BTBD10, BTBD9, C1QBP, CACNA2D1, CADM2, CAMK2D, CANX, CAPN1, CAPZA1, CASTOR2, CAV1, CCAR2, CCND3,
CCT2, CD44, CD63, CDC42, CDHR3, CDK13, CEMIP, CENPF, CERS6, CFAP44, CHD6, CHD9, CHID1, CHMP2A, CLHC1, CLIP4, CLOCK, CLTC, CLU, CMIP, CNOT1, CNOT12, COG1, COL4A5, COMMD1,
COPA, COTL1, COX4I1, COX6B1, COX8A, CPNE4, CPNE8, CSDE1, CSNK1D, CSRNP1, CTNNA1, CUEDC1, CUL5, CXCL5, CYFIP2, DCAF7, DCBLD2, DDB2, DDX5, DENND4A, DGLUCY, DHX36, DHX57, DIAPH1, DNAJC5,
DNHD1, DNM2, DNMBP, DOCK5, DPP3, DST, DYNC1H1, DYNC1LI2, DYNC2I1, DYNLRB1, EBF1, EDN1, EEF1A1, EGFR, EIF3A, EIF4B, EIF4G1, EIF4G2, EIPR1, ELF3, ENO1, EPDR1, EPS8L2, ERC2, ESF1,
ESYT1, ETV6, EXOC4, EXOC6, EXT1, FAM107B, FAM133B, FBXL7, FBXO11, FBXO22, FER, FGFR4, FIS1, FKBP3, FLNA, FLNB, FLYWCH1, FOCAD, FRYL, FTL, FYCO1, FZR1, GALNT15, GCFC2, GCLM,
GCNT2, GCNT3, GDI2, GDNF, GJD3, GLRX, GNG12, GOLGA8B, GPC1, GPHN, GPRC5A, GPS2, GTF2I, GULP1, H3-3B, HACD3, HCFC1, HECW2, HMGCR, HMOX1, HNF1A, HNRNPH1, HNRNPM, HOOK3, HP1BP3,
HPS5, HSP90AB1, HSPA5, HSPG2, IBTK, ICE1, IER3, IGF1R, IGF2BP3, IGF2R, IGFBP3, IGSF11, IKBIP, IL18, IMMP2L, IMPDH2, INHBB, INVS, ITFG1, ITGAV, ITGB1, ITM2B, JADE2, JKAMP, JUN,
KCNQ3, KIAA0232, KIDINS220, KIF20B, KIF5B, KPNB1, KRT18, KRT7, KRT8, KTN1, LCMT1, LEPROTL1, LGALS3BP, LGR4, LIMK1, LIN7A, LLGL2, LNPK, LOC112694756, LPP, LRP10, LRP8, MACF1, MACROH2A1, MAML2,
MAML3, MAP1B, MAP2K5, MAP4, MAP7, MARCHF7, MAST4, MBD5, MBTPS1, MDM2, MED13L, MEIS2, MGRN1, MIA3, MICU1, MIER1, MPG, MRPL32, MRTFA, MYEOV, MYH14, MYH9, MYOF, NAA35, NBDY,
NBEAL1, NCOA3, NCOR1, NDUFB2, NEBL, NEK1, NFAT5, NFIA, NOVA1, NPTN, NRCAM, NRG4, NRP1, NSD1, NTRK3, NUDT9, OAZ1, ODR4, OS9, OSBPL3, PACSIN2, PAIP2, PANK1, PAPPA, PAXBP1,
PBX1, PCBD2, PCDH9, PCNP, PCNX2, PDAP1, PDCD6IP, PDE3A, PDIA6, PDK4, PDLIM5, PDZD8, PFKP, PHF21A, PHLDA3, PHLPP2, PIGB, PILRB, PIR, PJA2, PKM, PLCH1, PLEC, PLP2, PLXNB2,
POFUT3, POLH, PPM1D, PPP1CB, PPP1R12A, PPP2CB, PPP2R1A, PPP2R5E, PPP3CA, PPP4R3A, PRAG1, PRKX, PRPSAP2, PRRC2C, PRSS23, PSMB6, PSMB7, PSMG2, PSPC1, PTAR1, PTDSS1, PTGES2, PTMA, PTPRM, PUM3,
RAB10, RABEPK, RALGAPA1, RASEF, RBBP6, RBM47, REPS1, RERE, REV3L, RFX3, RGS20, RHOA, RNF24, RORA, RPH3AL, RPL12, RPL19, RPL7, RPLP1, RPN1, RPS14, RPS19, RPS2, RPS27L, RPSA,
RRM2B, S100A10, S100A4, S100A6, SAMD5, SBF2, SBNO1, SCD, SCFD2, SCGB1D1, SDC1, SDF4, SEC14L1, SEC61A1, SEC63, SEMA3A, SEMA3C, SET, SF3B4, SFMBT2, SFTPA2, SH3BP4, SHOC2, SIDT1, SIL1,
SKAP2, SLC12A2, SLC16A1, SLC25A16, SLC25A45, SLC2A1, SLC35F3, SLC35F5, SLC38A7, SLC45A4, SLC7A11, SLIT3, SLX4IP, SMC4, SON, SPECC1, SPTBN1, SREBF1, SSR4, ST3GAL1, ST6GAL2, ST8SIA4, STOM, SULF2, SUSD1,
SYNJ2BP, TANGO6, TASOR2, TAX1BP1, TBC1D5, TBK1, TBL1XR1, TCF12, TCF7L2, TEAD1, TFPI2, THSD4, TIGAR, TKT, TM7SF3, TMBIM6, TMCO1, TMED3, TMEM165, TMEM68, TMTC3, TNFAIP8, TNFRSF10B, TNFRSF10D, TNKS2,
TNS3, TOB1, TOM1L2, TOP2B, TOR1AIP2, TP63, TPD52, TPR, TRAK1, TRAM1, TRNP1, TSC1, TSKU, TSPAN4, TTC23, TUBG2, TUFM, TXNRD1, UBA52, UBAP2L, UBE2H, UBR4, UBR5, UGDH, USP7,
USP9X, VAC14, VAV3, VCF2, VPS13B, WDR1, WDR43, XPC, YBX3, YWHAB, YWHAZ, ZBTB20, ZBTB38, ZC3H13, ZDHHC5, ZFHX3, ZMAT4, ZNF207, ZNF235, ZNF251, ZNF292, ZNF33B, ZNF516, ZNF780B

Down-regulated or lower (500):
PRPF8, DNAAF9, SLC23A1, SUPT6H, ANXA2, CD2AP, SMYD3, NAP1L1, ABI2, BRCA2, TMPO, AKIRIN1, TM4SF1, SMARCC1, FMNL2, CHD3, UTP6, BRWD1, KLHL23, TNPO3, DOCK10, DDX46, PRRC2B, QSER1, MCU,
EXO1, SRFBP1, VPS54, SETX, PHACTR2, REEP5, WWTR1, JUP, SLC39A11, KIF14, SLC44A1, PBX3, CNTNAP3B, MYCBP2, ATP11B, GRAMD1A, PLEKHH2, TP53, OSBPL10, CAMK1D, PECR, PPP4R3B, SH3PXD2A, MLPH, AGO3,
IGFBP4, KLF6, MIPOL1, RBM39, NR1D2, NEDD4, ZFR, RAPGEF1, NUP205, ZNF644, SLC1A5, TFPI, GNB1, SMAD2, EPS8, AQR, BRIP1, JMJD1C, APPBP2, SLC6A6, PLEKHA5, TNRC6B, CENPP, ZKSCAN1, PPIB,
UBE2Z, AUTS2, SMURF2, PDE8A, ABCC2, LRRFIP1, CBX5, LRMDA, KNTC1, RGS3, KIAA1958, ENOSF1, CEACAM6, CLTA, B4GALT5, MIS18BP1, NFIB, APP, EML4, RBM6, SMC1A, ALDH7A1, PDIA3, SOD2, MKI67,
AP1S3, BPTF, MYO1D, USP22, RPL32, ARIH1, INTS7, RABGAP1L, SUGP2, TESC, CA12, CACNA1D, ANKRD11, SEPTIN6, DHTKD1, RARB, FANCC, PCSK5, PDE10A, HIPK3, RSF1, FCGBP, TBC1D8, SDCCAG8, PLPP1,
GGNBP2, G3BP1, CYRIB, SUPT16H, ABCC3, MYO15B, CHCHD3, ZFAND3, MRPL13, NUMB, FUS, NBAS, CNTN1, GPR39, POLK, BLM, KIF16B, NCOA1, ZNF638, MB21D2, KDM3B, NUSAP1, RNF115, TTC28, TOPBP1,
ERBB3, MCM7, AGFG1, CEP128, RPS11, MAFG, RPS25, PLEKHA7, CEP112, HERC1, ARHGEF28, RBFOX3, SIK2, ORC5, PPP6R3, NPLOC4, SLC4A7, VMP1, GMPS, BAIAP2L1, PDIA4, NUCKS1, BIRC6, SFXN1, LMBR1,
RALY, ARHGAP11B, PAFAH1B2, AKT3, RPL23A, CDC50A, GPATCH8, FCHSD2, AVL9, OSGIN2, UNC13B, NRDC, PSD3, PKN2, PPP4R1, SPAG9, DOCK1, ADAM10, TANC2, PRPF40A, LUC7L3, GNAS, SREBF2, HERC4, SLC4A4,
GOLM1, PON2, FOXK2, RPS21, KLF10, UHRF2, PTGR1, CSGALNACT1, PAQR5, FNBP1, FANCI, NRG1, BRCA1, WWOX, UNC45A, RPS5, ZNHIT6, PARD3, ATE1, EZR, LSM14A, GSTP1, GPC6, TRPC4AP, OSMR,
ADCY8, SETD5, EPB41L5, WDHD1, RIC8B, VPS13A, DTNB, NSD2, FBXO17, CRK, RAPH1, BICD1, PDE7B, MYO9B, ZCCHC7, SEC23A, ZSWIM6, POLA1, AKAP12, BRAF, FBXW7, GPCPD1, RASA2, YWHAQ, CAPRIN1,
ANK3, TPM3, PRC1, PIGL, USP32, ATAD5, PPM1G, PIKFYVE, NCOA6, MED13, XPO1, MCPH1, ZFP36L2, PSMF1, PHLPP1, CD99L2, FAF1, BAZ1B, KDM5B, ABCB10, STAT5B, EFNA5, ELF2, LANCL1, MACROD2,
GLS2, IGF2BP2, BTG1, MAP3K2, PDPR, POLR2L, RAD18, MPZL1, TRERF1, STRN, ZSWIM7, VEZT, ANAPC16, PDE4B, TACC2, ARID1B, DIAPH2, SLC2A13, PRKDC, SNRPD2, BSG, ATP11A, NR2C1, SSH2, DIAPH3,
SUPT3H, HGD, TLK1, LMAN1, FNDC3B, CD164, PUM2, HECTD4, PI4KA, SCAF11, ZMIZ1, HUWE1, HLCS, SMIM14, CTBP2, CDK12, LARGE1, PRKD2, DENND6A, NUP210, GAPDH, TEAD4, OGDH, TP53BP1, THRB,
POGZ, IPO9, ANXA1, LGALS12, UBE2D2, ACACA, SYAP1, DAPK1, NEO1, LUC7L, PCGF5, GNAQ, CSE1L, RNF38, MYO19, USP36, RPS17, RARRES1, LRIF1, NUP98, PLCB1, ABHD3, KIAA1671, NPAS2, RFWD3,
PCDHB16, PTBP2, PTPRK, HDLBP, EPHX1, SPATS2, RAB6A, BRD4, FGD6, METTL16, MAP4K3, CGGBP1, HECTD1, ICE2, NAA25, CLIP2, P4HA1, GRID1, ZNF367, POTEF, ECPAS, MYO6, NEK7, CNNM2, ITGB5,
SFPQ, MAP3K21, WDR45B, RBL1, ARHGAP5, HIP1, RBM33, FBL, TOMM20, RPLP0, FAM168A, SRPK1, TTC3, CAMKMT, NUP107, PIK3C2A, GLIS3, RHPN2, ANLN, GART, ID1, SIK3, SOS1, METTL2B, AATF,
PALS1, OLA1, FGB, H4C3, NF1, FRMD3, CABIN1, MUC5AC, KANK1, ZMYM5, SKIL, ITSN1, FAF2, PHACTR4, NHSL1, CKAP4, MKLN1, LTBP4, PYGB, TRPM7, RPL18, SREK1, EVA1C, GRB2, GEN1,
GALNT10, SCAPER, IQCB1, R3HDM1, CNOT10, NFE2L1, RPS8, NCOA7, TBL1X, RNASE12, NCEH1, ANP32B, RHEB, PARP4, FTH1, SHANK2, LIPH, CIP2A, HNRNPD, HIPK2, FBXL20, NUP155, SMC5, TMEM41B, PHGDH,
SSH1, TTC17, ERCC6L2, UBE2R2, GLYR1, EGLN1, PKN1, ARID4B, CREBBP, PABPC1, ATP8B1, CCNY, ARHGAP26, KCMF1, CDR2, RPS3, GFPT1, TMOD3, ATAD2, SPIDR, SLC7A5, DTL, CNTNAP3, HSDL2, RAP1B,
ATRN, MGLL, SPIRE1, ASXL1, RPL13A, OSBPL8, SYNE2, FANCA, LRP1B, PPP2R2A, GPRIN3, ERRFI1, CNNM1, PNPT1, POLR1A, FGG, GLG1, FANCD2, LBR, TPM4, CHD4, PPP1R13B, STIL, POLE, UBE2K

Set: A549 ALISERTIB 10NM 24H
